Organism: Homo sapiens
Source: Harmonizome dataset Tahoe Therapeutics Tahoe 100M Perturbation Atlas
Set type: drug perturbation
Association: gene-drug perturbation associations by differential expression of gene following drug perturbation
Measurement: gene expression by RNA-seq

Increased expression (100):
- CXCL8 (C-X-C motif chemokine ligand 8)
- CXCL3 (C-X-C motif chemokine ligand 3)
- NAMPT (nicotinamide phosphoribosyltransferase)
- UBR5 (ubiquitin protein ligase E3 component n-recognin 5)
- GOLGA4 (golgin A4)
- PUM2 (pumilio RNA binding family member 2)
- PTK2 (protein tyrosine kinase 2)
- ADM (adrenomedullin)
- ZNF451 (zinc finger protein 451)
- RNF145 (ring finger protein 145)
- TRA2A (transformer 2 alpha homolog)
- TENT2 (terminal nucleotidyltransferase 2)
- TOP1 (DNA topoisomerase I)
- NFKBIA (NFKB inhibitor alpha)
- OGA (O-GlcNAcase)
- KDM6A (lysine demethylase 6A)
- CD109 (CD109 molecule)
- RLF (RLF zinc finger)
- SOD2 (superoxide dismutase 2)
- ARRDC3 (arrestin domain containing 3)
- EFHD2 (EF-hand domain family member D2)
- ANXA5 (annexin A5)
- PABPC1 (poly(A) binding protein cytoplasmic 1)
- GPBP1 (GC-rich promoter binding protein 1)
- IGF2BP3 (insulin like growth factor 2 mRNA binding protein 3)
- GDNF (glial cell derived neurotrophic factor)
- NUP58 (nucleoporin 58)
- PRRC2C (proline rich coiled-coil 2C)
- PIAS1 (protein inhibitor of activated STAT 1)
- SMG1 (SMG1 nonsense mediated mRNA decay associated PI3K related kinase)
- ZNF292 (zinc finger protein 292)
- POMP (proteasome maturation protein)
- RBPJ (recombination signal binding protein for immunoglobulin kappa J region)
- ATP11A (ATPase phospholipid transporting 11A)
- HIPK2 (homeodomain interacting protein kinase 2)
- MT2A (metallothionein 2A)
- PPP2R2A (protein phosphatase 2 regulatory subunit Balpha)
- RSL1D1 (ribosomal L1 domain containing 1)
- MAP4K4 (mitogen-activated protein kinase kinase kinase kinase 4)
- EDIL3 (EGF like and discoidin domains 3)
- TMSB4X (thymosin beta 4 X-linked)
- RPL23 (ribosomal protein L23)
- INPP4B (inositol polyphosphate-4-phosphatase type II B)
- RPL15 (ribosomal protein L15)
- CDK6 (cyclin dependent kinase 6)
- UBE2E2 (ubiquitin conjugating enzyme E2 E2)
- TENM3 (teneurin transmembrane protein 3)
- BHLHE40 (basic helix-loop-helix family member e40)
- HNRNPDL (heterogeneous nuclear ribonucleoprotein D like)
- WDR26 (WD repeat domain 26)
- THOC2 (THO complex subunit 2)
- BRWD1 (bromodomain and WD repeat domain containing 1)
- MCFD2 (multiple coagulation factor deficiency 2, ER cargo receptor complex subunit)
- FXR1 (FMR1 autosomal homolog 1)
- KDM5C (lysine demethylase 5C)
- LMO7 (LIM domain 7)
- ARFGEF2 (ARF guanine nucleotide exchange factor 2)
- HSPD1 (heat shock protein family D (Hsp60) member 1)
- XPO1 (exportin 1)
- EP300 (EP300 lysine acetyltransferase)
- PTBP2 (polypyrimidine tract binding protein 2)
- MBNL1 (muscleblind like splicing regulator 1)
- TNKS (tankyrase)
- WAC (WW domain containing adaptor with coiled-coil)
- LOC102724023 (glutamine amidotransferase class 1 domain containing 3B)
- MYL6 (myosin light chain 6)
- IKBIP (IKBKB interacting protein)
- ADNP (activity dependent neuroprotector homeobox)
- PPIL4 (peptidylprolyl isomerase like 4)
- IRAK2 (interleukin 1 receptor associated kinase 2)
- HSP90AB1 (heat shock protein 90 alpha family class B member 1)
- PDK3 (pyruvate dehydrogenase kinase 3)
- MICAL2 (microtubule associated monooxygenase, calponin and LIM domain containing 2)
- MIER1 (MIER1 transcriptional regulator)
- INSIG2 (insulin induced gene 2)
- TRPM7 (transient receptor potential cation channel subfamily M member 7)
- TCF7L1 (transcription factor 7 like 1)
- ANKRD11 (ankyrin repeat domain 11)
- DENND5A (DENN domain containing 5A)
- FMNL2 (formin like 2)
- HILPDA (hypoxia inducible lipid droplet associated)
- SERPINE1 (serpin family E member 1)
- ANXA1 (annexin A1)
- HERC3 (HECT and RLD domain containing E3 ubiquitin protein ligase 3)
- COPA (coat protein complex I subunit alpha)
- IWS1 (interacts with SUPT6H, CTD assembly factor 1)
- FBXO7 (F-box protein 7)
- HNRNPA1 (heterogeneous nuclear ribonucleoprotein A1)
- CALM2 (calmodulin 2)
- TNRC6A (trinucleotide repeat containing adaptor 6A)
- PPP4R3B (protein phosphatase 4 regulatory subunit 3B)
- GINM1 (glycosylated integral membrane protein 1)
- FLNB (filamin B)
- LNPK (lunapark, ER junction formation factor)
- STAT1 (signal transducer and activator of transcription 1)
- CHD4 (chromodomain helicase DNA binding protein 4)
- CCNY (cyclin Y)
- TNFAIP3 (TNF alpha induced protein 3)
- KIDINS220 (kinase D interacting substrate 220)
- NPM1 (nucleophosmin 1)

Decreased expression (100):
GAPDH HSPA5 TGFBI FN1 HLA-B TMSB10 COL6A3 SPARC IGFBP3 ROBO1 COL5A1 LOXL2 B2M TIMP3 P4HA2 COL6A1 HLA-C FTH1 HYCC1 VIM EIF1 SEMA5A COL6A2 TOP2A PRELID2
RUNX1 AUTS2 AKAP9 SLC16A1 HLA-A MARCHF6 TENT5A SEPTIN2 NAV1 VCL MAP1B RABGEF1 WASF2 FAM20C RPL28 POLR2A AP3B1 COL1A2 AVL9 HDLBP CD44 CALU MAP4 PTPN14 FER
LRRFIP1 STC1 SERPINE2 INHBA LUC7L2 TAF1D S100A9 P4HB WSB1 S100A10 IL6ST SND1 GLS2 GBE1 KDM5B SCAF11 HOOK2 ZBTB20 EGR1 CAMTA1 FBXL7 HIF1A RBM39 NRXN3 LOX
HIBADH FUS SEMA3A LOC112694756 POLK SUCO TVP23C-CDRT4 ZFAND3 CTNND1 SON SLC6A6 ERLEC1 NOP58 DKK3 RICTOR UBC MBNL2 PDIA5 TMEM165 FLOT1 EGFR SLC2A1 ABL2 GNAS ACTN4

Set: Bosentan (hydrate)_SW 1088
Bosentan (hydrate) perturbation in SW 1088 cell line (Tahoe Therapeutics)
